Gene list: AD-42-OW73_10uM
Species: Homo sapiens
Database: Harmonizome dataset NIBR DRUG-seq U2OS MoA Box Gene Expression Profiles
Description: Dose=10uM, SB 415286 targeting GSK3A, GSK3B (Novartis, 4210951)
Link: https://pubchem.ncbi.nlm.nih.gov/compound/4210951
Set type: drug perturbation
Association: gene-drug perturbation associations by differential expression of gene following drug perturbation
Measurement: gene expression by RNA-seq

Increased expression (53):
S100A6, MLF2, MT1E, UBC, RPLP2, RPL37A, S100A2, RPS14, RPS27, FTL, RPL18A, PYCR1, RPS15, TMEM9, RPLP1, VPS28, TGM2, GSTP1, ATOX1, DNPH1, PRDX5, BLVRB, COMMD4, MTLN, ROMO1,
SELENOW, RPL38, COX8A, MDFI, MYL12B, TSPO, EIF5AL1, RPL35A, TMEM147, EIF4EBP1, IL18, GALE, LRRC75A, MZT2B, IFITM3, MYDGF, FNDC1, SHISA5, TIMP1, GSDMD, NDUFA9, FAU, RBM38, MFAP2, CCNB1,
PRDX2, RPL31, COX6B1

Decreased expression (10):
- PGK1 (phosphoglycerate kinase 1)
- MCM3 (minichromosome maintenance complex component 3)
- RRM2 (ribonucleotide reductase regulatory subunit M2)
- PKM (pyruvate kinase M1/2)
- NFKBIA (NFKB inhibitor alpha)
- CENPF (centromere protein F)
- RTF2 (replication termination factor 2)
- RPS4X (ribosomal protein S4 X-linked)
- HNRNPD (heterogeneous nuclear ribonucleoprotein D)
- RXYLT1 (ribitol xylosyltransferase 1)
